Organism: Homo sapiens
Source: Harmonizome dataset NIBR DRUG-seq U2OS MoA Box Gene Expression Profiles
Set type: drug perturbation
Association: gene-drug perturbation associations by differential expression of gene following drug perturbation
Measurement: gene expression by RNA-seq

Increased expression (10):
RPL28 PPDPF RPS18 FAU ANXA2 LGALS1 LDHB RNF181 RPSA ELOB

Decreased expression (6):
CD40, NMT1, PDCD11, DCUN1D5, DUSP14, IMPA2

Set: AE-64-IK64_0.01uM
Dose=0.01uM (Novartis)
